Gene list: methotrexate-5000
Species: Homo sapiens
Database: Harmonizome dataset CMAP Signatures of Differentially Expressed Genes for Small Molecules
Set type: small molecule perturbation
Association: gene-small molecule associations by differential expression of gene following small molecule perturbation
Measurement: gene expression by microarray

Increased expression (98):
ABL2, ADAM22, APLP1, ARID3B, ARVCF, ASIC3, ATP11A, B3GALT4, BTG2, C8A, CALHM2, CAMK2B, CCKAR, CD22, CDKL1, CEL, CEMP1, CHKB, COL6A1, CPA2, CRYBB2P1, CUL7, DAGLA, DELE1, EED,
EGR1, EPHB1, FBXW4P1, FKBP1B, FOXL1, FRMPD1, FST, FUT3, GADD45A, GEMIN8, GMPR, GNAO1, GPR3, GRM1, HERC3, HLA-DPA1, HMGA1, HSPB6, HTR3A, ICA1, IFT27, INHBA, KCNH2, KIF5C, KLHL22,
KRT33A, LIF, LOC100131510, MAFF, MAPK8, MAST3, MBOAT7, MEG3, MMP3, MNMIP1, MYBPC3, MYL4, MYLK, NBR2, NEDD4L, NF1, NOL12, NOX5, PCSK6, POU5F1B, PPFIBP2, PRKAG2, PTPN21, RAB6A, RND1,
SIGLEC8, SIRT5, SPTBN5, TM2D1, TM4SF1, TMEM63A, TNFSF18, TRA, TRAF3IP3, TREX1, TRIM31, TTC9, UBOX5, VAC14, VASH2, VIM, VPS13B, WNT16, WSCD1, ZEB1, ZFP36L1, ZNF37BP, ZNF484

Decreased expression (99):
- AIRIM (AFG2 interacting ribosome maturation factor)
- AKAP12 (A-kinase anchoring protein 12)
- AP1AR (adaptor related protein complex 1 associated regulatory protein)
- ARHGAP11A (Rho GTPase activating protein 11A)
- ARHGAP45 (Rho GTPase activating protein 45)
- ASPM (assembly factor for spindle microtubules)
- AURKA (aurora kinase A)
- BORA (BORA aurora kinase A activator)
- BUB1B (BUB1 mitotic checkpoint serine/threonine kinase B)
- CAPN15 (calpain 15)
- CCDC121 (coiled-coil domain containing 121)
- CCNB1 (cyclin B1)
- CDC20 (cell division cycle 20)
- CDCA3 (cell division cycle associated 3)
- CDCA8 (cell division cycle associated 8)
- CDK3 (cyclin dependent kinase 3)
- CENPE (centromere protein E)
- CENPF (centromere protein F)
- CEP85 (centrosomal protein 85)
- CHST10 (carbohydrate sulfotransferase 10)
- CKAP2 (cytoskeleton associated protein 2)
- CLEC16A (C-type lectin domain containing 16A)
- COBL (cordon-bleu WH2 repeat protein)
- CPTP (ceramide-1-phosphate transfer protein)
- DBF4 (DBF4-CDC7 kinase regulatory subunit)
- DENND1B (DENN domain containing 1B)
- DEPDC1 (DEP domain containing 1)
- DLGAP5 (DLG associated protein 5)
- ECT2 (epithelial cell transforming 2)
- EFNA3 (ephrin A3)
- EGLN2 (egl-9 family hypoxia inducible factor 2)
- ELOVL4 (ELOVL fatty acid elongase 4)
- ENTPD7 (ectonucleoside triphosphate diphosphohydrolase 7)
- EXOC5 (exocyst complex component 5)
- FUZ (fuzzy planar cell polarity protein)
- GINS4 (GINS complex subunit 4)
- GPSM2 (G protein signaling modulator 2)
- H1-0 (H1.0 linker histone)
- H1-4 (H1.4 linker histone, cluster member)
- H4C3 (H4 clustered histone 3)
- HJURP (Holliday junction recognition protein)
- HMMR (hyaluronan mediated motility receptor)
- IDI2-AS1 (IDI2 antisense RNA 1)
- IP6K2 (inositol hexakisphosphate kinase 2)
- KIF11 (kinesin family member 11)
- KIF14 (kinesin family member 14)
- KIF18A (kinesin family member 18A)
- KIF20A (kinesin family member 20A)
- KIF23 (kinesin family member 23)
- KMT5A (lysine methyltransferase 5A)
- LIG4 (DNA ligase 4)
- LMNB1 (lamin B1)
- LRRC20 (leucine rich repeat containing 20)
- MEIS1 (Meis homeobox 1)
- METTL4 (methyltransferase 4, N6-adenosine)
- NDC80 (NDC80 kinetochore complex component)
- OPA3 (outer mitochondrial membrane lipid metabolism regulator OPA3)
- PCF11 (PCF11 cleavage and polyadenylation factor subunit)
- PGP (phosphoglycolate phosphatase)
- PGPEP1 (pyroglutamyl-peptidase I)
- PIMREG (PICALM interacting mitotic regulator)
- PLK1 (polo like kinase 1)
- PPP1R10 (protein phosphatase 1 regulatory subunit 10)
- PPP4R3B (protein phosphatase 4 regulatory subunit 3B)
- PRC1 (protein regulator of cytokinesis 1)
- PRR11 (proline rich 11)
- PSRC1 (proline and serine rich coiled-coil 1)
- RALGPS2 (Ral GEF with PH domain and SH3 binding motif 2)
- RASSF1 (Ras association domain family member 1)
- RCOR3 (REST corepressor 3)
- RPL23AP32 (ribosomal protein L23a pseudogene 32)
- SGPP1 (sphingosine-1-phosphate phosphatase 1)
- SNHG3 (small nucleolar RNA host gene 3)
- SPDL1 (spindle apparatus coiled-coil protein 1)
- SRGAP2 (SLIT-ROBO Rho GTPase activating protein 2)
- STIL (STIL centriolar assembly protein)
- SUV39H2 (SUV39H2 histone lysine methyltransferase)
- TACC3 (transforming acidic coiled-coil containing protein 3)
- TDRD1 (tudor domain containing 1)
- TET3 (tet methylcytosine dioxygenase 3)
- TOP2A (DNA topoisomerase II alpha)
- TPST2 (tyrosylprotein sulfotransferase 2)
- TPX2 (TPX2 microtubule nucleation factor)
- TROAP (trophinin associated protein)
- TTK (TTK protein kinase)
- TXNIP (thioredoxin interacting protein)
- UBE2C (ubiquitin conjugating enzyme E2 C)
- UBE2S (ubiquitin conjugating enzyme E2 S)
- VCPIP1 (valosin containing protein interacting protein 1)
- XRCC3 (X-ray repair cross complementing 3)
- ZC3H3 (zinc finger CCCH-type containing 3)
- ZCCHC2 (zinc finger CCHC-type containing 2)
- ZMYM3 (zinc finger MYM-type containing 3)
- ZNF165 (zinc finger protein 165)
- ZNF23 (zinc finger protein 23)
- ZNF468 (zinc finger protein 468)
- ZNF652 (zinc finger protein 652)
- ZNF668 (zinc finger protein 668)
- ZNF675 (zinc finger protein 675)
